GSE216273,GSE216292 0 V 2 PALBOCICLIB HUMAN
Homo sapiens, Enrichr library RummaGEO DrugPerturbations 2025

Study: GSE216273, GSE216292
Set type: genes differentially expressed after treatment with a drug or compound
Resource: https://rummageo.com/

Up-regulated or higher (1159):
ABCB4, ABR, ABRACL, ABTB1, ABTB3, ACACB, ACADVL, ACO1, ACOX3, ACOXL, ACP6, ACR, ACSF2, ACTR2, ACVR2A, ADAMTS10, ADAMTS4, ADAMTS9, ADD3, ADGRL2, ADGRV1, ADPRS, AFTPH, AGAP2, AGRN,
AGXT, AHCYL2, AIF1L, AIG1, AJUBA, AK9, AKIRIN1, ALDH6A1, ALX1, AMMECR1L, AMT, ANKEF1, ANKLE1, ANKRD37, ANKS1A, ANXA4, AP1G2, AP1S1, AP4M1, APEH, APH1A, APH1B, APLF, APPBP2, APPL2,
ARB2A, ARFGAP2, ARHGAP1, ARHGAP29, ARHGAP32, ARHGAP39, ARHGEF1, ARHGEF2, ARHGEF25, ARHGEF7, ARL8A, ARLN, ARMCX2, ARSA, ASAP3, ASGR1, ASMTL, ASPHD2, ASXL3, ATAT1, ATG10, ATG13, ATOSB, ATP8B3, ATP9A,
ATRX, AXIN2, AZIN2, B4GALNT3, B4GALNT4, B4GALT4, BACH2, BAD, BBC3, BBS1, BBS12, BBS9, BCAS3, BCL11B, BCORL1, BEGAIN, BET1, BET1L, BIN1, BLCAP, BMAL1, BNIP3L, BOD1L1, BOLA2-SMG1P6, BRD3OS,
BRME1, BRSK1, BSDC1, BTBD10, BTBD8, BTN3A1, BTN3A2, BUB1B-PAK6, C12orf76, C17orf100, C18orf32, C1GALT1C1L, C1orf52, C1orf56, C1QTNF4, C1QTNF5, C1RL, C20orf96, C2orf15, C2orf68, C2orf81, C3orf18, C8orf58, CABCOCO1, CACNB3,
CACNB4, CACNG7, CACNG8, CADM4, CADPS, CAMK2G, CAMTA1, CAMTA2, CAP1, CAPN1, CARD8, CASP6, CASP9, CASTOR1, CBFA2T2, CBLN4, CBX1, CCDC126, CCDC146, CCDC163, CCDC181, CCDC184, CCDC188, CCDC191, CCDC24,
CCDC40, CCDC9, CCDC90B, CCM2, CCNG2, CD207, CD59, CDIP1, CDK14, CDK20, CDKL4, CDO1, CELF5, CELF6, CEP112, CERS4, CFAP36, CFAP410, CFAP43, CFAP44, CFAP46, CFAP53, CFAP57, CFAP65, CFAP68,
CHL1, CHMP1B, CHMP5, CHPF, CHRNB1, CIAO1, CIRSR, CLBA1, CLCN4, CLDN12, CLDN15, CLDN23, CLHC1, CLIP3, CLYBL, CNIH2, CNKSR3, CNPY4, COA5, COL16A1, COMMD5, COPG2, CORIN, COX20, CPA1,
CPE, CPSF1, CPT1B, CPT1C, CPTP, CPXM1, CRAT, CRK, CROCC, CRTAP, CRYGC, CRYM, CRYZ, CSAG1, CSAG2, CSAG3, CSNK1D, CSPG5, CSTPP1, CTDNEP1, CTNNBIP1, CTSK, CUL9, CWC22, CXorf58,
CXXC1, CXXC5, CYBC1, CYFIP2, CYP2J2, CYTH1, DAAM1, DAAM2, DALRD3, DCAF12, DCAF5, DCHS1, DCP1A, DDAH2, DENND2A, DENND5A, DENND6B, DERL2, DFFA, DGKA, DGKE, DGKQ, DGUOK, DHRS1, DHX32,
DHX40, DIAPH2, DKK1, DMPK, DMRTA2, DNAAF10, DNAAF11, DNAH1, DNAJB2, DNAJB5, DNAJC10, DNAJC15, DNAJC16, DNAJC4, DNALI1, DNASE1, DOCK6, DOK1, DOP1B, DPYSL4, DRC3, DRC7, DRC9, DTD1, DTNA,
DUSP15, DUSP8, DYRK1B, EBF4, EDA2R, EDNRB, EFNA3, EFNA4, EFNB3, EFS, EHD3, EIF3F, ELAPOR2, ELMOD3, ELP2, EMB, EMID1, ENDOV, EPHB4, EPN2, EPOR, EPS8L1, ERAS, ERICH2, ERLEC1,
ERLN, ERO1B, ESPNL, ETNK2, EVA1B, EVC, EVC2, EVI5L, EVX2, EXOC1, EXOC3, EXOC6B, EXPH5, F8A2, F8A3, FAAP20, FAM110A, FAM110B, FAM117B, FAM131A, FAM149B1, FAM161B, FAM169A, FAM174A, FAM221A,
FAM229A, FAM234A, FAT1, FBLL1, FBXL2, FBXO27, FBXO3, FBXO44, FBXW9, FCGRT, FDXR, FGF14, FIG4, FLII, FLOT2, FMNL2, FNBP1L, FNDC4, FOXA3, FOXI3, FOXO3, FOXR2, FRAT1, FRMD4A, FRMD8,
FRRS1L, FRS3, FSTL1, FSTL3, FSTL5, FTSJ3, FUCA1, FYCO1, G0S2, GABARAP, GAL3ST3, GAL3ST4, GALE, GALNT10, GALNT12, GALNT15, GALNT6, GAS2L1, GAS7, GATAD1, GBA2, GCC1, GCC2, GCNT2, GGA1,
GGTA1, GKAP1, GKN1, GLDC, GLIS3, GLMP, GLRB, GLT8D1, GM2A, GMCL1, GNAI2, GNG7, GNG8, GOLGA8B, GOLGA8T, GOLPH3L, GOLT1A, GPR137, GPR137B, GPR153, GPR161, GPR162, GRHPR, GRIK5, GRK5,
GRM3, GSDME, GSN, GSTK1, GTF2IRD2B, GTPBP2, GUCA1ANB-GUCA1A, GUCY1A2, GYG2, H2BC5, H3C13, H6PD, HDAC11, HDAC6, HERC5, HIBADH, HID1, HIP1R, HIPK2, HIVEP2, HMG20B, HMGCL, HOMER1, HOMER3, HOOK1,
HOXD10, HOXD11, HOXD12, HOXD13, HOXD9, HPCAL4, HPS1, HSD11B1L, HSDL1, HYI, IFT20, IFT70A, IFT74, IGF2BP2, IGFBP6, IGSF8, IGSF9, IL17RC, IL32, ING4, INO80B, INPP5F, INSIG2, INSRR, INTS1,
IP6K3, IQCE, IRAG1, IRAK4, ISL1, ISL2, ITGA2, ITGA3, ITGA4, ITPKB, JAG1, KATNAL2, KATNIP, KBTBD11, KCND1, KCNIP2, KCNJ9, KCNK1, KCNN1, KCNQ1, KCTD11, KCTD13, KCTD2, KCTD21, KDM3A,
KDM4A, KDM5B, KDSR, KIAA0319L, KIAA0753, KIAA1328, KIAA1614, KIF13A, KIF13B, KIF5C, KIFAP3, KIFC2, KISS1R, KLF11, KLHL7, KLHL9, KRABD2, KRCC1, KSR1, L3MBTL1, L3MBTL4, LAMA5, LAMB1, LAMTOR2, LDAF1,
LEKR1, LEPROT, LGALS8, LGI3, LHX8, LIAT1, LIMD2, LITAF, LLGL1, LMTK1, LNX1, LOC100533997, LPAR2, LRIF1, LRRC27, LRRC3, LRRC37A3, LRRC42, LRRC47, LRRC4B, LRRIQ1, LRRK1, LRRN1, LTBP3, LYPD6,
LYPLA2, LYRM9, LZIC, LZTS3, MAF1, MAGEA1, MAGEA12, MAGEA2, MAGEA2B, MAGEA3, MAGEA6, MAGED2, MAGED4, MAGI2, MAML3, MAN2B1, MAN2B2, MAP1LC3A, MAP2K6, MAP3K21, MAP3K6, MAP3K8, MAP3K9, MAP4K2, MAP4K4,
MAPK11, MAPK7, MARCHF2, MARCHF8, MARK1, MARK4, MAST3, MBD1, MBTD1, MDFI, MEF2C, MEGF8, MEIOC, MEN1, MFAP2, MFAP4, MFSD11, MGAT4A, MIA3, MIB1, MICALL2, MIEF2, MIGA1, MIMS2, MITD1,
MKRN1, MKRN3, MOB2, MOB3C, MORN5, MOSPD3, MOV10L1, MPP2, MRAS, MRC2, MTARC1, MTARC2, MTFR1L, MTHFR, MTPN, MTTP, MTURN, MVP, MXD4, MXRA8, MYCBP2, MYH15, MYL12B, MYMX, MYO16,
MYO18A, MYO1D, MYO1E, MYO5C, MYO6, MYOF, MYORG, MZF1, NAA40, NACAD, NADSYN1, NAT16, NATD1, NBPF1, NBPF11, NBPF15, NBPF3, NBR1, NCAN, NCK2, NCKAP5L, NELL2, NEO1, NES, NEUROD1,
NF1, NFE2L3, NFIB, NFIL3, NFYA, NHS, NICN1, NID1, NINL, NIPAL2, NIPAL3, NIPSNAP3B, NISCH, NIT1, NLGN1, NLGN2, NLGN4X, NME7, NMNAT1, NOTCH2, NPFFR2, NPHP1, NPHP3, NR2F1, NR3C1,
NRN1, NUB1, NUCB1, NUCB2, NUDCD3, NXN, NYAP1, OBSCN, OCA2, OCEL1, OCLN, ODF2L, OPHN1, OPN3, OSBPL9, OSCP1, OTUB2, OTUD5, PACRG, PACS2, PACSIN3, PAFAH2, PAQR7, PARD3B, PARD6A,
PARD6G, PARP6, PARP8, PCDHB14, PCDHB3, PCDHGA7, PCDHGC4, PCED1A, PCMTD2, PCNX2, PCNX3, PCYOX1, PDE10A, PDE3A, PDGFC, PDGFRA, PDK4, PEAK1, PEG3, PEX19, PGM1, PGPEP1, PHACTR2, PHF23, PHF24,
PHLDA3, PHLDB3, PHLPP1, PHRF1, PIAS3, PIGM, PIGN, PIGV, PIK3C3, PIP5KL1, PITPNA, PIWIL1, PKIG, PKP2, PLA2G12A, PLCB3, PLCXD2, PLD2, PLEKHA3, PLEKHA6, PLEKHB2, PLEKHG4, PLEKHG4B, PLEKHG5, PLPP2,
PLPP6, PLSCR3, PM20D1, PMP22, PNCK, PNMA2, PNMA8A, PNMA8B, PNMA8C, PNPLA2, PNPLA4, PNPLA8, PODXL, POLI, POLM, POMGNT1, POMT1, PON2, POPDC2, POTEM, PPCS, PPIL6, PPM1K, PPM1M, PPOX,
PPP1R13L, PPP1R16A, PPP1R9A, PPP2R3A, PPP2R5B, PRAF2, PRAME, PRDM11, PRKAA2, PRKAG1, PRKAR1B, PRKCD, PRKCZ, PRPF40B, PRRT1, PRRT3, PRUNE1, PSEN2, PTPMT1, PTPN21, PTPRG, PTPRH, PXDN, PYGO2, QTGAL,
R3HDM4, RAB20, RAB2B, RAB32, RAB3GAP1, RAB3IP, RAB42, RAB4B, RAB6B, RABAC1, RABIF, RABL2A, RABL2B, RAI14, RALA, RALB, RALGPS2, RAMP3, RAP2B, RASA4B, RASSF7, RBCK1, RBP3, RCAN3, RECK,
RECQL5, RELA, RER1, RFNG, RFTN1, RGL3, RGPD1, RGPD2, RGPD6, RGS5, RIBC1, RIC8A, RIT2, RNASEK, RNF103-CHMP3, RNF112, RNF122, RNF138, RNF141, RNF157, RNF167, RNF170, RNF175, RNF215, RNF224,
RNF41, RNMT, ROGDI, RPL17-C18orf32, RPSA2, RSPH3, RTKN, RTN1, RUFY1, RUNDC3A, RUSC1, RUSC2, RUSF1, RWDD2A, SAMD10, SAMD14, SAMD4A, SAMD9, SAMTOR, SAP130, SARAF, SAT2, SATB1, SBF2, SCN2A,
SCO1, SCOC, SCRN2, SCRN3, SDCCAG8, SEC61A2, SELENOM, SEMA3B, SEMA4B, SEMA4F, SEMA4G, SEMA6C, SERINC2, SERPINA5, SERPINB1, SERPING1, SESTD1, SFXN3, SGSM2, SH3BGRL2, SH3BGRL3, SH3D19, SH3PXD2B, SH3RF3, SHARPIN,
SHC2, SHISA4, SIAE, SIGIRR, SIPA1, SIRT3, SIRT7, SIX6, SKI, SLC12A9, SLC13A4, SLC16A2, SLC1A1, SLC22A15, SLC22A17, SLC25A24, SLC25A29, SLC25A45, SLC27A1, SLC27A6, SLC2A13, SLC30A4, SLC33A2, SLC35B4, SLC35D2,
SLC35F3, SLC38A10, SLC39A4, SLC44A1, SLC44A2, SLC44A3, SLC44A5, SLC45A4, SLC4A11, SLC8A2, SLC8B1, SMARCA2, SMARCD3, SMG6, SMIM14, SMOX, SMPD1, SMUG1, SNAPC2, SNCA, SNRNP200, SNRNP27, SNX14, SNX15, SNX21,
SNX33, SNX7, SORCS1, SOX13, SP140L, SP5, SPATA13, SPATA31F1, SPATA6, SPECC1, SRC, SRR, ST3GAL3, ST6GAL2, STAMBP, STAT2, STBD1, STEAP2, STIMATE, STK26, STMN4, STPG1, STRADA, STX1A, STX1B,
STX3, STX5, STXBP5L, SULT1C4, SUOX, SURF1, SVBP, SWT1, SYCP2, SYDE1, SYK, SYNJ2BP, SYNRG, SYT17, SYT3, SYT4, SYTL4, SYVN1, TADA3, TAF12, TAX1BP1, TBC1D20, TBC1D3L, TCAF1, TCEANC2,
TCF7L2, TDRP, TEAD2, TECPR1, TES, TESK2, TFAP2B, TGFBR1, TGIF2LX, TGOLN2, THSD4, TIMM10B, TLCD4, TLN1, TLX3, TM2D1, TM7SF2, TMBIM4, TMEM117, TMEM134, TMEM150A, TMEM182, TMEM200C, TMEM229A, TMEM25,
TMEM255B, TMEM35A, TMEM45A, TMEM53, TMEM59L, TMEM60, TMEM67, TMEM98, TMIE, TMPRSS4, TNFAIP1, TNFRSF10B, TNFRSF25, TNFSF12, TNFSF12-TNFSF13, TNNI3, TNNT1, TNS2, TOLLIP, TOPORS, TOR1AIP2, TP53INP1, TPGS1, TPRG1L, TRADD,
TRIM17, TRIM36, TRIM44, TRIM62, TRMT10B, TRO, TRPS1, TRPT1, TRPV1, TSC2, TSG101, TSGA10, TSLIG3C, TSLP, TSPAN10, TSPAN11, TSPAN12, TSPAN17, TSPAN2, TSPAN31, TSPAN33, TSPAN5, TSTD1, TTBK1, TTC39B,
TTC9, TTLL3, TTLL9, TUSC2, TVP23A, TVP23C-CDRT4, TXLNA, TXNIP, TZMP1, UACA, UBASH3B, UBE2E2, UBE2L6, UBQLN4, UBTD1, UBXN1, ULK4, UNC119, UNC13D, UNC50, UPK2, USP19, USP22, USP25, USP44,
VAMP2, VAMP3, VAT1L, VEGFB, VMA22, VPS16, VPS28, VPS33B, VPS37D, VPS39, VPS4B, VPS50, VPS53, VRK3, VSNL1, VTN, WBP1, WDR27, WDR37, WDR48, WDTC1, WHR1, WHRN, WLS, WNT5A,
WRAP73, WWC3, XAGE1A, YES1, YIPF1, ZBED1, ZBED5, ZBTB12, ZBTB17, ZBTB22, ZBTB46, ZBTB8B, ZDBF2, ZDHHC15, ZDHHC21, ZDHHC23, ZER1, ZFTA, ZFTRAF1, ZFYVE1, ZIC1, ZIC4, ZKSCAN1, ZNF117, ZNF160,
ZNF185, ZNF211, ZNF214, ZNF222, ZNF227, ZNF233, ZNF277, ZNF284, ZNF3, ZNF322, ZNF362, ZNF365, ZNF367, ZNF419, ZNF423, ZNF550, ZNF558, ZNF587, ZNF595, ZNF641, ZNF684, ZNF7, ZNF701, ZNF71, ZNF778,
ZNF784, ZNF786, ZNF835, ZNF843, ZNF853, ZNF862, ZNF875, ZSWIM5, ZSWIM8

Down-regulated or lower (570):
AARS1, ABCE1, ACO2, ACSL4, ACTN1, ACTN4, ADAM9, ADAMTS17, ADCY9, ADIPOR2, ADNP, AGFG1, AGO2, AKAIN1, AKAP12, ALDH1L2, ALG3, ALG5, ALG9, ALKBH8, AMMECR1, ANKLE2, ANO4, AP1M2, ARAF,
ARF6, ARHGEF10, ARHGEF6, ARL4D, ARL6, ARL6IP1, ARPC2, ARSG, ASF1A, ASPH, ASS1, ATAD3A, ATF4, ATF7IP2, ATG16L1, ATL2, ATP10D, ATP13A3, ATP1A4, ATP2A2, ATP2C1, ATP5PB, B2M, BAG3, BAHCC1,
BAHD1, BCAT1, BCL2L13, BGN, BMP6, BOD1, BRD1, BTBD1, BTBD17, BTN1A1, C13orf46, CALHM2, CAND1, CANX, CAPZA1, CARNMT1, CBR4, CBX6, CCDC134, CCNC, CD248, CDC14A, CDC27, CDC42EP3, CDH10,
CDH24, CDKAL1, CDKN2A, CDON, CENPN, CENPO, CEPT1, CFAP73, CFL2, CHCHD4, CHD1, CHORDC1, CHPT1, CHRAC1, CHST2, CIZ1, CLPB, CLPX, CLTB, CLU, CNOT7, CNTNAP2, COL6A5, COPS2, COPS7B,
CPLX2, CPNE8, CPSF2, CRYGD, CSDE1, CSNK1E, CUL2, CWC15, CX3CL1, CYSLTR2, DAZAP1, DCUN1D4, DDN, DDX17, DDX23, DDX39A, DEPTOR, DESI2, DEUP1, DHX15, DHX29, DHX37, DLAT, DLX2, DNAJA3,
DONSON, DOT1L, DSTN, DUS3L, ECT2, EFNB1, EHD2, EIF2S1, EIF3J, EIF4G1, EIF5, EMC2, ENDOD1, ENPP4, EOGT, EPHA5, ERGIC2, ETV1, FAM120A, FANCM, FARSB, FASTKD3, FES, FKBP3, FMR1,
FNDC3A, GABPA, GABPB1, GABRA4, GABRB3, GADD45G, GALNT14, GAN, GARS1, GEMIN2, GFOD1, GHITM, GLCE, GLYR1, GMFB, GNL3L, GNPNAT1, GOLM1, GPCPD1, GPM6B, GPR158, GPSM2, GPX7, GRIK3, GRK2,
GRSF1, GSR, GTF3C2, HACD3, HAUS2, HAUS8, HBS1L, HCN1, HEG1, HHEX, HMGCR, HMGN5, HOXC8, HOXC9, HS6ST3, HSPA9, HTATIP2, HYCC1, IARS1, ICAM2, IDH3G, IDI1, IFI16, IGF2BP1, IL13RA2,
IL2RB, IMPDH1, IPO11, IRX6, ITCH, ITGA11, ITGA8, ITGA9, ITGB1BP1, JAM3, JAZF1, JOSD1, KANSL2, KBTBD6, KCNA3, KCND3, KCNF1, KCNH4, KCNT1, KDM2B, KIF21A, KLF6, KLHL4, KLHL8, KLK1,
KMT2B, KRR1, KRT19, LAMP5, LARP1, LBR, LCLAT1, LCN9, LIN28B, LIN9, LOC112694756, LONP1, LOXL1, LRIG3, LRRFIP1, LSM12, LSM14A, LYPLA1, LYSMD2, MAGEB16, MAGI3, MAML2, MANEA, MBNL3, MCAT,
MCHR1, MCM3AP, MED22, METAP2, METTL21A, MGME1, MIDEAS, MINAR1, MIURF, MMGT1, MOB4, MOK, MORF4L1, MPHOSPH9, MRPS2, MRPS35, MSL3B, MSX1, MTDH, MTHFD1, MTMR2, MTO1, MTSS1, MTUS1, NAA25,
NAA50, NAGA, NANP, NAP1L2, NCR3LG1, NDUFA6, NDUFA9, NDUFS1, NETO2, NF2, NLN, NMT1, NOC4L, NOCT, NPRL3, NPTN, NPTX1, NR2C2AP, NR2F2, NR4A2, NRIP1, NRP2, NSG2, NUP153, NUP155,
NUP50, NUP54, NUS1, OAS1, OAS3, OLFM1, OLFM3, ORMDL1, OSTF1, P2RX5, P2RY6, PACSIN2, PALMD, PAPOLA, PARP12, PCDH18, PCDH7, PCDHA10, PCDHB15, PCDHB16, PCDHB8, PCGF6, PCMT1, PCOLCE2, PDE1C,
PDE2A, PDHA1, PDS5A, PELO, PHF6, PHKB, PHTF2, PI4K2B, PIK3C2G, PIP4P2, PITRM1, PKN2, PLA2G3, PLIN4, PLS3, PLXND1, POLDIP3, POLGARF, POLR1F, POLR3H, PPARGC1B, PPEF1, PPFIBP1, PPP1CB, PPP1CC,
PPP1R16B, PPP2R2B, PPP4R3A, PPP6C, PPRC1, PPWD1, PPY, PRDM1, PRDX4, PREB, PRKAR2B, PRKCA, PRNP, PROSER1, PRPH2, PRRG1, PRUNE2, PSMA5, PSMC1, PSMC6, PSMD1, PSMD2, PSMD3, PSMD5, PTDSS1,
PTN, PTPN11, PTPRU, PUF60, PUM2, PUS1, PXDN, PXYLP1, PYDC1, QKI, RAB10, RAB14, RAB21, RAD23B, RANGAP1, RAP1A, RAPGEF5, RAVER1, RBM19, RBM26, RBM28, RCOR1, RDH11, REEP5, RGS3,
RHOB, RIBC2, RIMS2, RLIG1, RMDN3, RNASE3, RNF168, RNF217, RPE, RPN1, RRP7A, RSAD2, RTEL1, RTN4IP1, SAFB, SAMHD1, SAMSN1, SARS1, SBDS, SC5D, SCFD2, SDHA, SDHD, SEC23A, SELENOI,
SEMA3E, SEPTIN14, SEPTIN2, SETD1B, SF3B1, SGCZ, SH2B3, SH3GL1, SH3GL3, SH3RF1, SH3TC1, SHANK2, SHC3, SHLD2, SHMT2, SLC10A7, SLC16A1, SLC16A7, SLC18B1, SLC1A3, SLC1A5, SLC25A21, SLC25A43, SLC38A1, SLC39A14,
SLC3A2, SLC4A1AP, SLC5A6, SLC6A15, SLC71A1, SLC7A14, SLC8A1, SLCO5A1, SLK, SMC3, SMCO4, SMIM10, SMNDC1, SMTNL2, SNTB2, SNX3, SNX5, SOAT2, SPATS2L, SQLE, SSR3, SST, SSTR1, ST13, ST3GAL4,
ST8SIA4, STAG2, STC1, STK17B, STK24, STOM, STRN3, STT3B, STXBP4, SUCLA2, SUGT1, SULF2, SUN2, TAF1B, TARS1, TBC1D4, TCEA1, TDRD1, TH, THY1, TIAL1, TJP2, TMED2, TMED3, TMED8,
TMEM123, TMEM178B, TMEM200A, TMEM204, TMEM273, TMEM38B, TMOD2, TMX1, TNPO2, TOPBP1, TOR2A, TPST2, TRAF3, TRDMT1, TRIM14, TRIM24, TRIM55, TRIM56, TRIM59, TRIM9, TRPA1, TSLIG3A, TTLL12, TUBB6, TUBG1,
TUBGCP4, TUBGCP5, UBA3, UBA5, UBC, UBE2L3, UBE3A, UBE3D, UBQLN1, UBQLN2, UBXN10, USP15, USP3, USP7, UTRN, UXT, VEGFC, VEZT, WDR43, WDR77, XPOT, XRCC6, YTHDF1, ZC3H18, ZC3H7B,
ZDHHC20, ZDHHC6, ZFAND5, ZMYND8, ZNF141, ZNF208, ZNF217, ZNF253, ZNF274, ZNF426, ZNF544, ZNF566, ZNF689, ZNF723, ZNF727, ZNF728, ZNF729, ZNF730, ZNF770, ZNG1A
